Organism: Homo sapiens
Source: Harmonizome dataset Tahoe Therapeutics Tahoe 100M Perturbation Atlas
Set type: drug perturbation
Association: gene-drug perturbation associations by differential expression of gene following drug perturbation
Measurement: gene expression by RNA-seq

Increased expression (100):
LAMB3, SMURF1, LMTK2, EEF1G, FTH1, ACTG1, DHRS9, ARPC1A, PLEC, SLC20A1, TM4SF1, SMAD3, HMGA1, CCNL1, ZSWIM6, TXNRD1, MPRIP, PTK2, EEF2, KLK10, TRRAP, DDX5, GREB1L, FLNB, RASAL2,
THSD4, EIF3H, PDLIM5, HERC4, NACA, FLNA, PMM2, PTPN12, EEF1A1, HSPA8, EXT1, KRT8, RPL13A, TRIP12, PTPRN2, EFNA5, AKAP13, HNRNPU, NAMPT, NCKAP1, FOXO3, ABTB3, YWHAG, MCL1, FGD4,
RNASEH2A, NCOR2, SIK3, EFNB2, ANKRD10, EIF3A, ACTN4, FOSL1, ACTR3, NUP98, GULP1, PIP4K2A, ITPR3, PSME4, RALY, MKLN1, HNRNPA2B1, RPS2, ARHGAP26, UPP1, RPL23, SEC31A, PDXDC1, ASAP2, VMP1,
TRA2A, WDR43, SND1, CLMP, RPS26, SLC25A3, SBDS, CD55, AGFG1, ANTXR2, SULF2, UBR4, PUM2, GLS2, RPL9, ISG15, RPS21, SCAF4, ARHGAP17, ZFAND3, XYLT1, KIF5B, CELF1, NPC1, CRY1

Decreased expression (100):
NDRG1, TMSB10, AKAP12, BAIAP2L1, S100A10, GAPDH, VIM, PTMA, ITGA6, ARPC1B, UBA6, ERO1A, VCAN, ESYT2, EZR, ARL6IP1, ERRFI1, ZFP36L1, DSG2, AHNAK, FAM107B, FTL, OGA, RBPJ, KTN1,
POTEF, UBC, LDHA, LAMA4, PERP, LMO7, FAM3C, ITGA2, PTPRR, RICTOR, ARHGAP5, HSP90B1, HSP90AB1, KLF6, RIOK3, S100A11, ATP2B4, GRB10, FAM13A, GPRC5A, SLC38A2, PABPC1, ITPRID2, SH3BGRL3, LPGAT1,
JMJD1C, TBC1D8, OPTN, KCNK1, NFAT5, TSC22D2, FOS, MYO1E, ANXA2, DSPP, UACA, SKAP2, TXNIP, CD9, PHLDA1, FGD6, RPS3, TCF7L2, CYB5B, XPO1, INSIG2, SDC4, LY6E, ANXA1, DSCAM,
RPL31, YWHAZ, DSTN, SEPTIN7, RAP1B, SERPINB1, PARP8, MAP3K2, ENO1, LYZ, MXI1, PRAG1, TNFRSF6B, EIF2AK2, DUSP6, BNIP3L, USP3, DPY19L1, KIAA0040, ACBD3, PPARG, CSTB, TAX1BP1, NPEPPS, ARF4

Set: Glycyrrhizic acid_AsPC-1
Glycyrrhizic acid perturbation in AsPC-1 cell line (Tahoe Therapeutics)
